Set: CLDN18_KO_GDS4961_28_mouse_whole lung tissue
Species: Mus musculus (genes given as human orthologs)
Database: Harmonizome dataset GEO Signatures of Differentially Expressed Genes for Gene Perturbations
Study: GDS4961
Link: http://www.ncbi.nlm.nih.gov/geo/query/acc.cgi?acc=GDS4961
Set type: gene perturbation
Association: gene-gene associations by differential expression of gene A following perturbation of gene B
Measurement: gene expression by microarray

Increased expression (212):
ACSL5 ACTR8 ADAM19 ADARB1 ADORA2B ADPRHL1 AKAP1 ANG APIP APOD AQP5 AREG ARFGEF3 ARL11 ASIC1 ATP2B2 BCL2L14 BRD2 C2CD2 C6 CABP4 CANT1 CCDC59 CCDC93 CCL17
CCT4 CCT8 CD2 CD74 CDC6 CDH12 CDH16 CDH24 CDK2 CFTR CHORDC1 CHRNB1 CIB2 CLDN19 CLDN3 CLEC4A CLEC6A CLU COG4 COLEC12 CRYAB CTCF CTSH CTSK CXCL14
CYTH1 DCXR DVL2 EDARADD EHBP1 EID1 FBF1 FBP2 FBXO4 FNDC8 FOXG1 FPR2 FRAT1 GABBR1 GDE1 GMPR GPC5 GPR135 GRHL2 GRIN2A GSKIP H2BC26 HAX1 HENMT1 HHIPL1
HINT3 HLA-DMA HLA-DMB HLA-DQB1 HLA-DRA HLA-DRB5 HNF4A HOXD11 HS3ST3A1 IFNA4 IL33 INS INSL5 KCNA1 KCND3 KCNK1 KHDC3L KIF1C KLC3 KRT18 KRT72 KRT8 LAMB3 LCN2 LGI3
LHB LMAN1L LOC81691 LTO1 MAL MAPDA MASP2 MAT1A MATN4 MBL2 MCPH1 MFAP5 MICAL2 MIP MKRN3 MLXIPL MMP13 MS4A6A NANP NAPSA NBR1 NMBR NMNAT1 NNAT NPPC
NR1I2 NUBP1 NXF1 OCIAD2 OR2F2 OR8A1 P4HA3 PADI1 PAFAH1B3 PDLIM5 PGC PITHD1 PKD1L2 PKMYT1 PLA2G1B PLAAT5 PLPPR4 POLR1G PPP1R42 PPP6C PRIM1 PRKD1 PRKRIP1 PRR15L PSCA
PSMB1 PTPN5 RAB25 RAB32 RAD51C RAMP1 RASL11A RASL11B RBPJL REM2 RNASE4 RNF141 RNF38 RPL3L RPUSD1 SCARB2 SCN4B SDS SEMA4F SFTPA1 SFXN4 SGCG SH3RF3 SHBG SLC13A1
SLC25A1 SLC26A4 SLC7A14 SLPI SMYD1 SNED1 SPG21 SPP1 STK38 STXBP2 SVBP TAS2R4 TLR2 TMEM63C TMOD1 TNFAIP1 TNFRSF12A TP53INP1 TPRKB TRAP1 TREX2 TSPAN8 TTC5 TTPAL TUBB2B
UBAC1 UBL4A UFSP2 USH1G VGLL1 VPS13A WIPF2 WNT2 WNT3A ZDHHC22 ZMYM2 ZNF182

Decreased expression (256):
AARD, ABCC1, ACTA1, ADGRL4, AKAP12, ALAS2, ALDH1L2, ALDH3A1, ANKRD1, ARAP3, ARHGEF3, ARMCX1, ARMCX2, ATF3, ATP6V1D, ATXN2, ATXN7L2, BCAS1, BEX4, BGLAP, BMPER, C1QL3, C1QTNF2, CABP7, CALY,
CARD11, CAVIN2, CBX4, CCDC40, CCL21, CCN1, CCN5, CD69, CDH5, CDO1, CDR2, CHI3L1, CHST1, CHST2, CHST3, CIBAR1, CKAP4, CLDN18, CLK4, CLTA, CNOT6, CNTN1, COL5A1, COL9A3, COPS6,
COX4I2, CSNK1G1, CSRNP1, CWC25, CYRIA, CYTL1, DCN, DDX17, DES, DGKG, DGKQ, DLGAP2, DNAI4, DNAJB1, DNAJB5, DRD4, DUSP1, DUSP14, DUSP22, ECHDC1, EDNRB, EGR1, EGR2, EHD4, ELAC2,
EMC1, EMCN, ENG, ENPP2, EVA1A, FAM162A, FBXL3, FCMR, FGF7, FILIP1L, FLT1, FMO1, FOS, GASK1B, GDPD3, GFRA3, GIMAP6, GJA5, GLB1L2, GLO1, GSN, GUCY1B1, H3C4, HLX, HOXA5,
HOXB5, HPCAL4, HPGD, HS3ST1, HSD11B1, IER3, IGFBP2, IGFBP5, IL7, INPP5A, IPO5, JADE2, JUN, JUNB, KCNA6, KCNQ2, KIF23, KIF2C, KLF11, KLF2, KLF4, KRT12, KRT13, KRTAP15-1, L3MBTL4,
LARGE1, LDB2, LHFPL6, LHX4, LMO2, LOXL1, LRTM1, LYVE1, MARCHF8, MDM4, MEAF6, MEGF11, MGLL, MGST1, MINAR1, MMRN2, MNT, MTOR, MYL11, MYLK, MYZAP, NCALD, NCK2, NMUR2, NODAL,
NONO, NOTCH3, NRARP, NUPR1, NYAP2, OPALIN, OR12D3, OR4L1, OR52L1, OR5K3, OR5M8, OR6A2, PARP9, PCDH1, PCDH17, PCDHB7, PDGFRA, PDGFRB, PECAM1, PGM3, PLOD2, PLVAP, POLR2G, POMP, PON1,
POU6F1, PPEF2, PPIL4, PPP1R15A, PRCC, PRKG2, PRSS58, PTPN11, PTPRB, PYCR1, RASGRP3, RASSF9, RCCD1, RECK, RELN, RFK, RHOJ, RHOQ, RIPK2, RSAD2, RUNX3, SARAF, SAT2, SATB1, SCARA5,
SCNN1B, SDC2, SDC3, SDF4, SEBOX, SEMA5A, SENP6, SEPTIN4, SFSWAP, SLC13A4, SLC16A9, SLC25A25, SLC4A1, SLCO2A1, SMCR8, SNCA, SOD3, SPECC1L, SPON2, STARD8, TCF15, TCF20, TCF4, TEK, TEX12,
THAP11, THBD, TIE1, TIMM9, TIMP2, TMEM100, TMEM106B, TMEM130, TMEM151A, TMEM169, TRIM25, TRIM60, TSKU, TSPAN7, UACA, UAP1, UBC, UCMA, UGT1A6, VEGFD, VWF, WDR31, WNT16, WNT9A, WSB1,
ZCCHC14, ZEB1, ZFP36, ZNF322, ZNF687, ZSCAN25
